# LJP006 MCF7 3H-BMS-387032-0.12

Organism: Homo sapiens
Source: Enrichr library LINCS L1000 Chem Pert
Set type: genes differentially expressed after treatment with a drug or compound
Resource: https://clue.io/

Up-regulated or higher (31):
- ADGRF5 (adhesion G protein-coupled receptor F5)
- APOE (apolipoprotein E)
- AQP9 (aquaporin 9)
- BAG6 (BAG cochaperone 6)
- CILP (cartilage intermediate layer protein)
- CST3 (cystatin C)
- DDAH1 (dimethylarginine dimethylaminohydrolase 1)
- EIF5A (eukaryotic translation initiation factor 5A)
- G0S2 (G0/G1 switch 2)
- GNG11 (G protein subunit gamma 11)
- GSN (gelsolin)
- HLA-DQA1 (major histocompatibility complex, class II, DQ alpha 1)
- IFITM1 (interferon induced transmembrane protein 1)
- IGF1 (insulin like growth factor 1)
- LTBP3 (latent transforming growth factor beta binding protein 3)
- LYN (LYN proto-oncogene, Src family tyrosine kinase)
- LYZ (lysozyme)
- MT1M (metallothionein 1M)
- OLFM4 (olfactomedin 4)
- P2RY14 (purinergic receptor P2Y14)
- PENK (proenkephalin)
- PLA2G2A (phospholipase A2 group IIA)
- PLAGL1 (PLAG1 like zinc finger 1)
- SCGB1A1 (secretoglobin family 1A member 1)
- SERPINA1 (serpin family A member 1)
- SERPINF1 (serpin family F member 1)
- SFRP4 (secreted frizzled related protein 4)
- SFTPA2 (surfactant protein A2)
- SFTPB (surfactant protein B)
- TFPI2 (tissue factor pathway inhibitor 2)
- TRDV3 (T cell receptor delta variable 3)

Down-regulated or lower (40):
- ADM (adrenomedullin)
- AMIGO2 (adhesion molecule with Ig like domain 2)
- BASP1 (brain abundant membrane attached signal protein 1)
- BHLHE40 (basic helix-loop-helix family member e40)
- CCNF (cyclin F)
- CD58 (CD58 molecule)
- CEBPA (CCAAT enhancer binding protein alpha)
- CREB1 (cAMP responsive element binding protein 1)
- CRYBG1 (crystallin beta-gamma domain containing 1)
- DENND1B (DENN domain containing 1B)
- DNAJB1 (DnaJ heat shock protein family (Hsp40) member B1)
- EFNA1 (ephrin A1)
- EIF5 (eukaryotic translation initiation factor 5)
- FABP5 (fatty acid binding protein 5)
- GATA3 (GATA binding protein 3)
- HPGD (15-hydroxyprostaglandin dehydrogenase)
- IER5 (immediate early response 5)
- JMJD6 (jumonji domain containing 6, arginine demethylase and lysine hydroxylase)
- KLF10 (KLF transcription factor 10)
- KLF4 (KLF transcription factor 4)
- KRT19 (keratin 19)
- MAFF (MAF bZIP transcription factor F)
- MED13 (mediator complex subunit 13)
- MMD (monocyte to macrophage differentiation associated)
- MRPS16 (mitochondrial ribosomal protein S16)
- NET1 (neuroepithelial cell transforming 1)
- NFIL3 (nuclear factor, interleukin 3 regulated)
- P2RX5 (purinergic receptor P2X 5)
- PFKFB3 (6-phosphofructo-2-kinase/fructose-2,6-biphosphatase 3)
- PHLDA1 (pleckstrin homology like domain family A member 1)
- RND3 (Rho family GTPase 3)
- RPP38 (ribonuclease P/MRP subunit p38)
- SLC2A3 (solute carrier family 2 member 3)
- SNAP25 (synaptosome associated protein 25)
- TFAP2A (transcription factor AP-2 alpha)
- TFAP2C (transcription factor AP-2 gamma)
- TIPARP (TCDD inducible poly(ADP-ribose) polymerase)
- WEE1 (WEE1 G2 checkpoint kinase)
- ZFP36L1 (ZFP36 like 1 zinc finger CCCH-type)
- ZNF217 (zinc finger protein 217)
